# 3hr tannic acid

Organism: Rattus norvegicus
Source: Enrichr library TG GATES 2020
Set type: genes differentially expressed in rat or human cells and tissues after a compound
Resource: https://toxico.nibiohn.go.jp/english/

Genes (39):
- 2610008E11Rikl (RIKEN cDNA 2610008E11 gene like)
- Arrdc3 (arrestin domain containing 3)
- Bzw2 (basic leucine zipper and W2 domains 2)
- Cbll1 (Cbl proto-oncogene like 1)
- Cd74 (CD74 molecule)
- Chd9 (chromodomain helicase DNA binding protein 9)
- Col8a1 (collagen type VIII alpha 1 chain)
- Coq10b (coenzyme Q10B)
- Cxadr (CXADR cell adhesion molecule)
- Dcaf6 (DDB1 and CUL4 associated factor 6)
- Edc3 (enhancer of mRNA decapping 3)
- Eif4ebp3 (eukaryotic translation initiation factor 4E binding protein 3)
- Extl1 (exostosin-like glycosyltransferase 1)
- Frzb (frizzled-related protein)
- Hamp (hepcidin antimicrobial peptide)
- Hnrnpa2b1 (heterogeneous nuclear ribonucleoprotein A2/B1)
- Id2 (inhibitor of DNA binding 2)
- Irs2 (insulin receptor substrate 2)
- Jam2 (junctional adhesion molecule 2)
- Noct (nocturnin)
- Nsun4 (NOP2/Sun RNA methyltransferase 4)
- Pde4b (phosphodiesterase 4B)
- Pdia5 (protein disulfide isomerase family A, member 5)
- Ppara (peroxisome proliferator activated receptor alpha)
- Ppp2r3a (protein phosphatase 2, regulatory subunit B'', alpha)
- Procr (protein C receptor)
- Ptpn4 (protein tyrosine phosphatase, non-receptor type 4)
- Rab30 (RAB30, member RAS oncogene family)
- Rdx (radixin)
- Rgs16 (regulator of G-protein signaling 16)
- Rhpn2 (rhophilin, Rho GTPase binding protein 2)
- RT1-Da (RT1 class II, locus Da)
- RT1-Db1 (RT1 class II, locus Db1)
- Tceal1 (transcription elongation factor A like 1)
- Tifa (TRAF-interacting protein with forkhead-associated domain)
- Tom1l2 (target of myb1 like 2 membrane trafficking protein)
- Tsku (tsukushi, small leucine rich proteoglycan)
- Tuba4a (tubulin, alpha 4A)
- Xcl1 (X-C motif chemokine ligand 1)
